Organism: Mus musculus
Source: Enrichr library SysMyo Muscle Gene Sets
Set type: genes differentially expressed in disease samples or models against controls
Resource: http://sys-myo.rhcloud.com/

Up-regulated or higher (180):
E2f7, Top2a, Fam216a, Gjc1, Tedc1, Ccnf, Rpa1, Aurkb, Birc5, Lrr1, Tpx2, Shcbp1, Cdc25c, Lig1, Mcm8, Rbm43, Ccdc77, Ccna2, Cenps, Exosc8, Nup85, Oip5, Rad54l, Dlgap5, Cdc7,
Dscc1, Cip2a, Depdc7, Tipin, Cenpm, Foxm1, Cdca3, Mcm7, Hmmr, Esco2, Tcf19, Cenpw, Cep55, Nusap1, Ncapg2, Chtf18, Pole2, Zwilch, Prr11, Cdca8, Mdc1, Cenph, Nrm, Pradc1, Spc24,
Mms22l, Dut, Cdc45, Tacc3, 4930579G24Rik, Syce2, Ncapg, Sack1d, Mis18a, Kif18b, Aaas, Donson, Ncapd3, Dtymk, Lsm3, Rad51ap1, Rad51, Spag5, Espl1, Msh2, Tinf2, H2ax, Chek2, Rpa2, Ncaph,
Tk1, Tube1, Pola2, Parp2, Dhrs13, Msh6, Jpt2, Gmnn, Atad2, Slc36a4, Kif20a, Pole, Ncapd2, Arhgap11a, Cks1b, Aunip, Pold1, Nup155, Cenpk, Rfwd3, Hat1, Ckap2, Mcm4, Haspin, Kntc1,
Cdk1, Cenpl, Ttf2, Nsl1, Ccne2, Ttk, Pttg1, Mrnip, Prc1, Dsn1, Knstrn, Pmp22, Wdr90, Hjurp, Cgas, Mcm2, Bub1, Prim1, Gins2, Tex30, Fignl1, Ccnb2, Aurka, Slc39a8, Mtfr2,
Cdca5, Sgo1, Nuf2, Kif4, Tfdp1, Dnaaf2, Fen1, Orc6, Dna2, Rrm2, Cdc20, Asf1b, Uhrf1, Cenpp, Pcolce2, Wdhd1, Racgap1, Dctpp1, Mcm5, Melk, Prim2, Usp49, Spdl1, Nanos1, Cenpa,
Cenpq, Gtse1, Incenp, Haus1, Kif22, Ccnb1, Gins1, Cenpn, Rrm1, Dnmt1, Parpbp, Mcm3, Cln6, Rfc4, Ska3, Rad51c, Rfc5, Brca1, Timeless, E2f1, Cdc6, Cenpi, Ndc1, Pbk, Pimreg,
Psmc3ip, Bub1b, Gls2, Nek2, Mcm6

Gene set: MGS1029 Murine C2C12 myotube 36h diff E1A dedifferentiation induction YH47 mutant v control GSE28457
Study: GSE28457
